# mefloquine

Organism: Homo sapiens
Source: DSigDB
Evidence: expression signature from Connectivity Map microarrays

Down in HL60 cells (2):
LINC00273 FPR1

Up in HL60 cells (29):
ATP2B1, CCDC88A, CXCL10, ENPP2, FTH1, GCLM, HGF, IFI16, IFIH1, IFIT1, ISG15, LGALS3, LYSET, ME1, MT1E, MT1F, MT1G, MT1H, MT1HL1, MT1P3, MT1X, MT2A, MX1, PTGER4, SEC24D,
SPP1, SQSTM1, STAT1, TRIM22

Down in MCF7 cells (2):
AP1S1 TFRC

Up in MCF7 cells (143):
AKIP1, AKR1C1, AKR1C2, ANXA1, ATF3, ATF7IP2, BCL3, BCL6, BHLHE40, BRD2, CCNG2, CCNL1, CD55, CEBPB, CHAC1, CYP1A1, CYP1B1, DDIT3, DDIT4, DLX2, DNAJB9, DUSP1, DUSP10, DUSP4, EFNA1,
EGR1, ELF3, FOS, FOXO3, GADD45A, GADD45B, GDF15, GEM, H1-2, H2AC11, H2AC12, H2AC13, H2AC15, H2AC16, H2AC17, H2AC18, H2AC19, H2AC4, H2AC6, H2AC7, H2AC8, H2AJ, H2BC10, H2BC11, H2BC17,
H2BC21, H2BC4, H2BC6, H2BC7, H2BC8, H2BC9, H3C1, H3C10, H3C11, H3C12, H3C2, H3C3, H3C4, H3C6, H3C7, H3C8, H4C1, H4C11, H4C12, H4C13, H4C14, H4C15, H4C16, H4C2, H4C3,
H4C4, H4C5, H4C6, H4C8, H4C9, HBEGF, HERPUD1, HES1, HMGCS1, HMOX1, HSD17B7, ICAM1, IER2, IFIT1, INHBE, INSIG1, IRF1, IRS2, JUN, JUNB, KLF10, KLF2, KLF6, KLHL24, LDLR,
LPIN1, MAFF, MAP1LC3B, MIR22, MIR22HG, MT1F, MT1G, MT1H, MT1HL1, MT1P3, MT1X, MT2A, NCALD, NFIL3, NFKBIA, NR4A1, NR4A2, NR4A3, NUAK2, OASL, PER1, PHLDA1, PMAIP1, PNRC1, PPP1R15A,
RCAN1, RHOB, RND1, SAT1, SLC30A1, SLC7A11, SOX9, SQSTM1, TIPARP, TNFAIP3, TRIB1, TRIB3, TRIM2, TSC22D3, TXNIP, VEGFA, ZFP36, ZNF165

Down in PC3 cells (1):
- TFRC (transferrin receptor)

Up in PC3 cells (100):
- CBLB (Cbl proto-oncogene B)
- H3C6 (H3 clustered histone 6)
- STC2 (stanniocalcin 2)
- CHAC1 (ChaC glutathione specific gamma-glutamylcyclotransferase 1)
- H3C7 (H3 clustered histone 7)
- PPP1R15A (protein phosphatase 1 regulatory subunit 15A)
- MT1HL1 (metallothionein 1H like 1)
- CYP1B1 (cytochrome P450 family 1 subfamily B member 1)
- BCL6 (BCL6 transcription repressor)
- H3C1 (H3 clustered histone 1)
- UGDH (UDP-glucose 6-dehydrogenase)
- IRS2 (insulin receptor substrate 2)
- SLC1A4 (solute carrier family 1 member 4)
- H3C12 (H3 clustered histone 12)
- ARC (activity regulated cytoskeleton associated protein)
- RND3 (Rho family GTPase 3)
- MT1M (metallothionein 1M)
- AKR1C1 (aldo-keto reductase family 1 member C1)
- MT1G (metallothionein 1G)
- H3C3 (H3 clustered histone 3)
- FOS (Fos proto-oncogene, AP-1 transcription factor subunit)
- HEY1 (hes related family bHLH transcription factor with YRPW motif 1)
- PIM1 (Pim-1 proto-oncogene, serine/threonine kinase)
- MT1F (metallothionein 1F)
- H2AC7 (H2A clustered histone 7)
- CXCL2 (C-X-C motif chemokine ligand 2)
- LDLR (low density lipoprotein receptor)
- LARP6 (La ribonucleoprotein 6, translational regulator)
- HDAC9 (histone deacetylase 9)
- H3C8 (H3 clustered histone 8)
- MT1E (metallothionein 1E)
- IL24 (interleukin 24)
- SLC7A11 (solute carrier family 7 member 11)
- GEM (GTP binding protein overexpressed in skeletal muscle)
- GCLM (glutamate-cysteine ligase modifier subunit)
- CDKN1C (cyclin dependent kinase inhibitor 1C)
- PTGS2 (prostaglandin-endoperoxide synthase 2)
- IFIT1 (interferon induced protein with tetratricopeptide repeats 1)
- DUSP10 (dual specificity phosphatase 10)
- H3C11 (H3 clustered histone 11)
- HERPUD1 (homocysteine inducible ER protein with ubiquitin like domain 1)
- IFIT2 (interferon induced protein with tetratricopeptide repeats 2)
- CEBPG (CCAAT enhancer binding protein gamma)
- KLF6 (KLF transcription factor 6)
- CTH (cystathionine gamma-lyase)
- CD55 (CD55 molecule (Cromer blood group))
- LPIN1 (lipin 1)
- PCK2 (phosphoenolpyruvate carboxykinase 2, mitochondrial)
- MMP1 (matrix metallopeptidase 1)
- H3C4 (H3 clustered histone 4)
- HMOX1 (heme oxygenase 1)
- KMO (kynurenine 3-monooxygenase)
- IL6 (interleukin 6)
- DDIT3 (DNA damage inducible transcript 3)
- H3C10 (H3 clustered histone 10)
- SLC3A2 (solute carrier family 3 member 2)
- ZFP36 (ZFP36 zinc finger CCCH-type)
- MT1X (metallothionein 1X)
- STX3 (syntaxin 3)
- H3C2 (H3 clustered histone 2)
- CCNG2 (cyclin G2)
- MT2A (metallothionein 2A)
- SQSTM1 (sequestosome 1)
- GDF15 (growth differentiation factor 15)
- ZNF165 (zinc finger protein 165)
- NUPR1 (nuclear protein 1, transcriptional regulator)
- INSIG1 (insulin induced gene 1)
- CEBPB (CCAAT enhancer binding protein beta)
- MT1H (metallothionein 1H)
- ELF3 (E74 like ETS transcription factor 3)
- ATF4 (activating transcription factor 4)
- DDIT4 (DNA damage inducible transcript 4)
- DUSP5 (dual specificity phosphatase 5)
- IFIT3 (interferon induced protein with tetratricopeptide repeats 3)
- UPP1 (uridine phosphorylase 1)
- OASL (2'-5'-oligoadenylate synthetase like)
- KLHL24 (kelch like family member 24)
- HBP1 (HMG-box transcription factor 1)
- DUSP1 (dual specificity phosphatase 1)
- HSPA6 (heat shock protein family A (Hsp70) member 6)
- ASNS (asparagine synthetase (glutamine-hydrolyzing))
- MT1P3 (metallothionein 1 pseudogene 3)
- SLC30A1 (solute carrier family 30 member 1)
- PMAIP1 (phorbol-12-myristate-13-acetate-induced protein 1)
- TNFAIP3 (TNF alpha induced protein 3)
- KLF4 (KLF transcription factor 4)
- ATF3 (activating transcription factor 3)
- NCALD (neurocalcin delta)
- GK (glycerol kinase)
- RGS4 (regulator of G protein signaling 4)
- EGR1 (early growth response 1)
- DNAJB9 (DnaJ heat shock protein family (Hsp40) member B9)
- TRIB3 (tribbles pseudokinase 3)
- JUND (JunD proto-oncogene, AP-1 transcription factor subunit)
- JUN (Jun proto-oncogene, AP-1 transcription factor subunit)
- SAT1 (spermidine/spermine N1-acetyltransferase 1)
- NPC1 (NPC intracellular cholesterol transporter 1)
- CSGALNACT2 (chondroitin sulfate N-acetylgalactosaminyltransferase 2)
- NIBAN1 (niban apoptosis regulator 1)
- CDKN1A (cyclin dependent kinase inhibitor 1A)
